CPC009 HA1E 6H-BRD-K55722623-10.0
Homo sapiens, Enrichr library LINCS L1000 Chem Pert

Set type: genes differentially expressed after treatment with a drug or compound
Resource: https://clue.io/

Up-regulated or higher (137):
CTF1 CDHR1 ASMTL KAT7 CCL25 ZNF93 GRN AURKA ZNF839 ZNHIT1 CAPRIN1 BMAL1 ZYX IVD ZSCAN12 MELK APOE PLS1 NCR3 CD74 DOCK9 ZP2 CENPC PTK2B TMEM258
ARL6IP1 AOX1 PAX8 FLJ42627 RARB MAP2K2 SPICE1 TLCD3A PHGDH KRT10 GJB3 ADH5 BTF3P11 HSPH1 BCAT2 PRY MAIP1 ZNF787 TANK BSPRY CBLL1 FBXO9 CD93 IGHM AMZ2
SLC27A3 VIPAS39 IRS1 HNF4G PMP22 CPD RBM15B ZZZ3 SMC1A FSCN1 ZNRF4 AP2S1 PMAIP1 NOTCH1 AMT NR0B2 CNNM3 GHRHR DRD2 CALM3 NR2F6 BCL2L14 POLR1HASP NREP FBXL12
REG1CP CEP76 DSG2 DICER1 DERA CHKB NBR1 HSP90B1 ITGA4 CCR3 ZNF586 FNBP1 POLD4 ZZEF1 ZNF783 MEIS3P1 GTF2H3 MNAT1 EHD1 MAU2 ITGB3 ZPBP ANK2 BBX ALDOB
BCAN CCR9 NKAPD1 EPS8 PNLIPRP2 CALCRL ERG EPOR ABCA4 GYS1 MTMR7 ASRGL1 UBE2C ADCY2 OGT C5 ZRSR2 TJAP1 PPCDC ZNHIT3 KAT6A CDH3 NPBWR2 ZSCAN16 ZNF79
AK2 H3C8 MTCL1 CRY2 DDX3X ZNHIT2 SYNGR3 ZNF84 UBQLN2 KHDRBS3 DYNC1LI1 ZNHIT6

Down-regulated or lower (73):
- CHPF2 (chondroitin polymerizing factor 2)
- HAAO (3-hydroxyanthranilate 3,4-dioxygenase)
- AGXT (alanine--glyoxylate aminotransferase)
- TNFRSF21 (TNF receptor superfamily member 21)
- DNTTIP2 (deoxynucleotidyltransferase terminal interacting protein 2)
- RECK (reversion inducing cysteine rich protein with kazal motifs)
- ITIH4 (inter-alpha-trypsin inhibitor heavy chain 4)
- NPAS2 (neuronal PAS domain protein 2)
- CHKA (choline kinase alpha)
- TMEM161A (transmembrane protein 161A)
- L1TD1 (LINE1 type transposase domain containing 1)
- RTN2 (reticulon 2)
- BEND5 (BEN domain containing 5)
- COL5A1 (collagen type V alpha 1 chain)
- RADX (RPA1 related single stranded DNA binding protein, X-linked)
- CYP3A43 (cytochrome P450 family 3 subfamily A member 43)
- ELSPBP1 (epididymal sperm binding protein 1)
- CUL9 (cullin 9)
- EPHA7 (EPH receptor A7)
- EGFR (epidermal growth factor receptor)
- COX6A1 (cytochrome c oxidase subunit 6A1)
- EIF5A (eukaryotic translation initiation factor 5A)
- DKC1 (dyskerin pseudouridine synthase 1)
- HTT (huntingtin)
- DNASE1L1 (deoxyribonuclease 1 like 1)
- AAK1 (AP2 associated kinase 1)
- HEY1 (hes related family bHLH transcription factor with YRPW motif 1)
- CRYZ (crystallin zeta)
- HBB (hemoglobin subunit beta)
- CLDN11 (claudin 11)
- DDX3X (DEAD-box helicase 3 X-linked)
- ABCC8 (ATP binding cassette subfamily C member 8)
- POLR2K (RNA polymerase II, I and III subunit K)
- NUS1P3 (NUS1 pseudogene 3)
- CNOT7 (CCR4-NOT transcription complex subunit 7)
- DIMT1 (DIM1 rRNA methyltransferase and ribosome maturation factor)
- CXCR5 (C-X-C motif chemokine receptor 5)
- STAT5B (signal transducer and activator of transcription 5B)
- HNRNPL (heterogeneous nuclear ribonucleoprotein L)
- RNMT (RNA guanine-7 methyltransferase)
- ABCC6 (ATP binding cassette subfamily C member 6)
- DLG3 (discs large MAGUK scaffold protein 3)
- L1CAM (L1 cell adhesion molecule)
- ARID5B (AT-rich interaction domain 5B)
- BBS4 (Bardet-Biedl syndrome 4)
- EIF4B (eukaryotic translation initiation factor 4B)
- ANAPC5 (anaphase promoting complex subunit 5)
- CHN2 (chimerin 2)
- RALBP1 (ralA binding protein 1)
- ISL1 (ISL LIM homeobox 1)
- TP53BP1 (tumor protein p53 binding protein 1)
- BAHCC1 (BAH domain and coiled-coil containing 1)
- CGRRF1 (cell growth regulator with ring finger domain 1)
- COX5B (cytochrome c oxidase subunit 5B)
- EYA2 (EYA transcriptional coactivator and phosphatase 2)
- HLA-DMA (major histocompatibility complex, class II, DM alpha)
- GNAS (GNAS complex locus)
- DNAJC22 (DnaJ heat shock protein family (Hsp40) member C22)
- IKBKE (inhibitor of nuclear factor kappa B kinase subunit epsilon)
- ID4 (inhibitor of DNA binding 4)
- BTG3 (BTG anti-proliferation factor 3)
- GUCY1A2 (guanylate cyclase 1 soluble subunit alpha 2)
- HPCAL4 (hippocalcin like 4)
- ATP6V0A2 (ATPase H+ transporting V0 subunit a2)
- ATP2B1 (ATPase plasma membrane Ca2+ transporting 1)
- CSNK1A1 (casein kinase 1 alpha 1)
- CSGALNACT2 (chondroitin sulfate N-acetylgalactosaminyltransferase 2)
- CCNC (cyclin C)
- CD7 (CD7 molecule)
- DAXX (death domain associated protein)
- COL4A4 (collagen type IV alpha 4 chain)
- MAPKAPK2 (MAPK activated protein kinase 2)
- CLN3 (CLN3 lysosomal/endosomal transmembrane protein, battenin)
